Silenced gene: FBRSL1
Species: Homo sapiens
Database: CM4AI KOLF21J CRISPRi Gene Perturbation Atlas, Harmonizome

Up-regulated genes (253):
ABCB11, ACOX2, ACSBG2, ACSL6, ADAM7, ADCK2, AGBL4, ALKAL1, AMIGO1, ANGPTL6, ANKRD30B, ANKRD40, ANKRD55, ANKS3, ART3, ATP10B, BARX1, BDH2, BDKRB1, C11orf87, C22orf31, C2CD2L, C9orf152, CALHM5, CARS1,
CASQ2, CATSPERG, CBLN2, CCDC187, CCDC198, CCDC200, CCN5, CCN6, CD80, CD8B, CDC37L1, CDH4, CENPL, CHRNA6, CMTM2, CNDP1, CNR2, CNTF, COL11A2, COL6A6, CPA5, CPNE1, CRIP1, CSRP3, CXCL1,
DDX47, DHH, DHRS9, DHX57, DNAJC15, DROSHA, DUSP26, DYDC1, EBI3, EFCC1, EGFL6, EGR2, EPHA5, ERLIN2, ESAM, EVPLL, EYA4, FBXL8, FOXG1, FRK, FYB1, G0S2, GALNT17, GALR2, GBA3,
GCNT3, GFI1, GH1, GIP, GNLY, GPC4, GPR22, GPR55, GPR85, GPR87, GPRC5D, GSG1, GUCY2F, HCRT, HEATR9, HEPN1, IFITM10, IFRD2, IGIP, IL11RA, IL7, IMPG2, INSYN1, IRF5, ITGAM,
KCNG2, KCNMB1, KCNV1, KLF10, KLHL17, KLHL6, KLK4, KLK5, KPTN, KXD1, LAMP3, LCN10, LILRB3, LRGUK, LRRN4CL, LSMEM1, LVRN, MADCAM1, MAG, MAGEB17, MAGED2, MAMDC4, MAPK13, MC1R, MFAP3,
MFAP5, MISP, MR1, MTMR11, MYADML2, MYH13, MYO16, MYZAP, NAPSA, NDNF, NHLRC4, NMBR, NMUR1, NOX3, NPB, NPIPB6, NR1I3, NT5C1B, NUDT16, NWD2, OLFM4, OPCML, OR10AG1, OR10G3, OR2AG2,
OR52A5, OR52P1, OR8D4, OR9A2, OTOA, P2RX1, P2RX3, PADI2, PARVB, PATJ, PCDHA11, PCDHB16, PCDHGA2, PDE6G, PDIA5, PHF24, PIGZ, PLGLB2, PLK5, PNLIP, PNMA6F, PNOC, POLRMT, POTEA, PRKG1,
PROP1, PRR18, PSG3, PTGDR2, PTGER3, PVRIG, RAD51AP2, RAP1GAP2, RGPD4, RHCG, RHOJ, RHOT1, RHOXF2, RNF113B, RNF114, RSPO1, RSPO3, RSRP1, RTN4RL1, RUBCN, S100G, SACK1A, SCN7A, SELPLG, SEZ6L,
SFMBT1, SH3PXD2A, SHISAL2B, SKOR1, SLA2, SLC22A24, SLC22A7, SLC34A2, SLC35D3, SLC39A4, SLC4A9, SLC6A19, SLC6A3, SLC7A4, SLFN11, SLTM, SMIM31, SMIM45, SMLR1, SMYD1, SNAPC1, SPACA9, SPAG17, SPMIP11, SPMIP7,
SPNS3, SSTR5, ST8SIA4, SULT1C3, TAFA3, TDO2, TEX12, TEX53, TF, THEM5, TMEM225B, TMEM270, TMPRSS15, TNFRSF18, TNMD, TRAM1L1, TRPM1, TSPAN33, TSSK6, TTC36, UCP1, UPK3BL2, VPS13A, VTI1B, ZAR1,
ZDHHC11, ZFP57, ZNF593
